# Methimazole-100 mg/kg in Water-Rat-Liver-1d

Organism: Rattus norvegicus
Source: Enrichr library DrugMatrix
Set type: genes differentially expressed in rat or human cells and tissues after a compound
Resource: https://ntp.niehs.nih.gov/drugmatrix/

Up-regulated or higher (310):
Ugt2b7, Adh1c, Gstp1, RGD1563521, Canx, Ugp2, Plin3, Mrps23, Tubb5, Tmem205, Gbe1, Ebpl, Atp5mc2, Adh4, Btf3, Gars1, Cdk1, Rrm1, Rps17, Hrg, Dctpp1, Hacl1, Ldhal1, RT1-Da, Lig1,
Slc27a2, Rpl10, Mcrip2, Rpsa, Nipsnap3a, Dlat, Gck, Cse1l, Ugt2b15, Prelid1, Mrpl17, Vkorc1, Sult2a1, Slc25a3, Hprt1, Wdr18, Suclg1, Tfam, Abcc2, Pdcd2, Ncln, Glyatl2, Ipo4, Psmb7, Hnrnpm,
Fkbp1a, Akr7a3, Aifm1, Rpl32, Hspe1, Psat1, Haao, Acy1, Osgin1, Isyna1, Rpl39, Akr1a1, P4hb, Herpud1, Adi1, Ephx1, Sephs2, Hmgn1, Mrpl53, Acsl4, Sdcbp, Sccpdh, Nlgn2, Auh, Sdhd,
Mrps30, Sdf2l1, Rack1, Mif, Tmem41a, Atp5mc1, Ran, Popdc2, Pef1, Ppp2ca, Ninj1, Rps5, Slc2a2, Acsm2, Pdcd6ip, Tomm22, Hikeshi, Eif4ebp1, Hmgcr, Immt, Ola1, Eif4a1, Ppp4r3a, Fmo5, Il1rap,
Bpnt1, Selenof, Mrps12, Rbbp7, Pgk1, Fth1, Gtf2h5, Banf1, Cbs, Tcea3, Timm8a1, Rps11, Adora3, Rexo2, G6pd, Lage3, C1qbp, Atp5f1c, Gfm1, Slc48a1, Stmn1, Slc22a1, Tacr1, Rps15, Inhbe,
Rps10, Tmed2, Gemin6, Taldo1, Nudt7, Rfc3, Pcna, Serbp1, Pcbp1, Akr1d1, RGD1561181, Gcgr, Cisd3, Timcc, Tsku, Bcap31, Hsd17b12, Smad5, Aox1, Dcakd, Vdac3, Npm1, Atad3a, Rps3a, Atp5f1d,
C5l1, Cpt1a, Clpx, Mrfap1, Sctr, Hmgn3, Gclc, Samm50, Aadac, Rab5if, Rps8, Phb2, Rapgef4, Atp5po, Glod5, Ybx3, Micos10, Pop5, Timm13, Mrps27, Gstm1, Gsta3, Dnajc3, Uqcrc2, Apoo, Abcb6,
Nipsnap1, Gclm, Srxn1, Gsta2, Rps20, Calm3, Mrps33, Rbis, Cacybp, Dnajc9, Slc22a18, Sod2, Sorbs1, Srm, Prps1, Faap24, Ces1e, Mdh2, Gstt3, Tbce, Cpt2, Dazap1, Coq5, Acat1, Psme2,
Acaa1b, Rpl23, Creg1, Cfl1, Orm1, Cavin3, Cyb5a, Eif3g, Fgf9, Slc40a1, Ipo7, Tmem97, Selenbp1, Snx3, Cyp1a2, Babam2, Ak3, Nqo1, Me1, Eif2s1, Psmb10, Mrto4, Tuba1b, Bkgd, Pdia3,
Stard7, Selenow, Tmem14c, Nptxr, Atp5pb, Pnpla2, Rpl6, RGD1564906, Srsf5, Cox5a, Gdi2, Cycs, Rbm8a, Fam162a, Stbd1, Ptcd3, Mrpl28, Rps19, Pgrmc1, Cyp2f4, Cyp7a1, Mrpl16, Spc24, Cept1, Txn1,
Eef1b2, Reep6, Rpl12, Cmbl, Decr1, Ugdh, Mbl1, Tmem147, Bsg, Prdx1, Psma1, Esd, Comt, Ywhah, Ftcd, Gsr, Pecr, Psmd2, Abcc3, Nupr1, UGT1A6, Vdac2, Fkbp11, Cmc1, Mpst,
Dnajc15, Ppif, Adh7, Clpp, Tfrc, Timm23, Hadhb, Ppa1, Mrps9, Tcp1, Comtd1, Pold4, LOC120102456, Ptgr1, Hmga2, Kgd4, Nubp1, Psme1, Enc1, Dus1l, Ubl3, Rpl10a, Afg3l2, Cmpk1, Rpl29,
Ddit4l, Emc3, Ppp1cb, Grpel1, Pgam1, Pebp1, Ca2, Dstn, Mrps7

Down-regulated or lower (290):
Adra2b, Abcb11, Lman1, Adipor2, Serpina3c, Serp1, Hspa5, Fcna, Nit1, Ang, Fetub, Marchf6, Cdc42, Egfr, Ndufb10, RGD1565889, Txnip, Trnt1, Cdo1, Adtrp, Hal, Cyp2a2, Oaf, Glul, Gucy1b2,
Slc19a2, Ttn, Akap4, Nrep, Srd5a1, Cyp2c11, Fbxo9, Cp, Cfi, Kynu, C2, Smpd1, Slc25a30, G0s2, Fam98a, Atp5mc3, Mpc1, Gnb1, Insig2, Pemt, H1f0, Stat2, Clp1, Ethe1, Lcat,
Dnajb9, Tyrobp, Mtarc2, Jade1, Pxmp2, Ctsh, Pts, Prkd3, Fbp1, C9, HSD3B, Use1, Hspb3, Cyp2c6, Rrp7a, LOC120101643, Map2k5, Zfp36l1, Dexi, Slc22a7, Col18a1, C13h1orf115, Rbp1, SULT1C1, Nr1h4,
Slc25a25, Stard10, Ltap1, Ldhd, Serpina3n, Hspa8, Perp, Cd302, Cxcl12, Pgap6, Srrm2, Hao2, Lipc, Tpt1, Tmem176a, Nfatc4, Gne, Ldha, Bach1, Ppp1r3c, Gjb1, Notch2, Pgcka1, Pigr, Upb1,
RGD1565157, Fasn, Mgat4b, Pnp, Lrp1, Gamt, Isca2, Nt5e, Pccb, RGD1309362, Asic3, Msl2, Nme3, Itih4, Apoa5, Acsl1, Plg, St3gal6, Itih3, Mtarc1, Psmb3, Fads1, S100a16, Wbp2, Nrbp2,
Msmo1, Camk1, Zfand6, Serpina3m, Serpini2, Mcee, Ip6k1, Prph, Gc, Hsd17b2, Tmem53, Atp2b1, Wbp1l, Amacr, Wfdc2, Tmem256, Cops9, Stac3, Cyp2e1, Lmbrd1, Dlc1, Sar1b, Dio1, Smpdl3a, Hp,
Baat, Cpb2, Cyp2c22, Npc2, Abcc6, Manf, Psmc1, Pon1, Apoc1, Pitpnb, Acadvl, Papss2, Abca8a, Echdc2, Rarres2, Son, Sult1e1, Cyp3a23-3a1, Sparc, Cdc50a, Sdc2, Avpr1a, Asgr1, Slc34a2, Pklr,
C1qa, Apoa2, Cyp3a18, Hsd3b7, Slc66a2, Rdh7, Apoe, Ypel3, Tram1, Fabp1, Dcxr, Fgb, Retsat, Dgat2, Fcgrt, Bckdhb, Lypla2, Gk, Peli1, Hexa, Sc5d, Ndufb11, Fmo1, Nfe2l2, Otc,
Ca3, Serping1, Sdhb, Prdx4, F10, Azgp1, Usp3, Ctdsp1, Ghdc, Acly, Rcl1, Cul3, Echs1, Stt3b, Carhsp1, Ceacam9, Puf60, Ywhag, Aspg, C4bpb, Ibsp, Ccl6, Rida, Urah, Amfr,
Atp6v0b, Gnmt, Dab2ip, Gusb, Mat1a, Dhrs1, Selenop, Gnpnat1, Serpind1, Mst1, Spp2, Grhpr, Reln, C3, Helz2, Serpina10, Furin, Agt, Acox2, Slco2b1, Tm4sf4, Acadl, Cxxc5, Tmbim6, Plpp3,
Dusp2, Serf2, Lrpap1, Psma6, Abi1, Yipf5, CES5, Pttg1ip, Slc37a4, Mrps16, Cideb, Katnbl1, Vamp4, Hadh, Tsc22d1, Gpha2, Ndufa3, Pdia5, Slc10a1, Lypla1, Fabp7, Pah, Tln2, Gmppa, Naxd,
Abhd8, Nit2, Apcs, Rps6, Rnls, Icam1, Abhd14b, Vps51, Ankrd13c, Znrf1, Mrps5, Etfb, Rnase4, Dpys, Cela1
